BRD-K08640512_-666_HEPG2_6.0_h_10.0_um
Homo sapiens, Harmonizome dataset LINCS L1000 CMAP Signatures of Differentially Expressed Genes for Small Molecules

Set type: small molecule perturbation
Association: gene-small molecule associations by differential expression of gene following small molecule perturbation
Measurement: gene expression by L1000 assay

Increased expression (37):
1060P11.3, CKAP4, CYP1B1, DKK1, EML3, ENO2, FOLR1, GALNT12, HLA-DQA1, HOXB7, IKZF1, IL6R, KLK10, LEF1, LTF, LUC7L3, MUC5B, NKX3-1, PLK2, PPARG, PRAME, RCAN1, RFX5, RGS2, SERPINB3,
SERPINB9, SERPINE2, SLC11A2, SLC7A1, SPEN, SRSF6, STXBP1, SYNE3, TBL1X, TENT5A, TFF3, XAF1

Decreased expression (51):
TUBB2B, STC1, IGL, BID, CXCL14, PDE2A, ID1, VNN1, CTSC, CDH1, NEBL, EEF1A2, PCSK1N, FRZB, RNF167, FBXL12, NPY1R, SDC4, THBS1, OLFM4, PCSK1, ADIRF, PCLO, RGCC, CDH11,
CYP4B1, TRIM2, SCG5, KRT18, PDGFRA, MT1E, CADM1, STEAP3, IGFBP7, IGKC, GPM6B, IGF2BP3, PPP1R3C, MAPKAPK3, MT1F, CD24, PPOX, TMEM45A, ANPEP, PTPRN2, FHL1, SLC38A1, AZGP1, STX1A, PROM1,
SLC27A3
